Gene set: GSE180304_3_v_1_ethanol_mouse
Species: Mus musculus (genes given as human orthologs)
Database: Harmonizome dataset RummaGEO Drug Perturbation Signatures
Description: wild type (wt) (cat +/+) gavage ethanol femoral shaft rna vs catalase knockout (ko) (cat / ) gavage pbs femoral shaft rna (RummaGEO, )
Study: GSE180304
Link: https://rummageo.com/term-search?q=GSE180304
Set type: drug perturbation
Association: gene-drug perturbation associations by differential expression of gene following drug perturbation
Measurement: gene expression by RNA-seq

Increased expression (30):
ACTL7B ALDH16A1 ATXN7L2 COL13A1 COPA CX3CL1 CYP51A1 DHCR24 DPH6 EEF1AKMT3 EFNA5 FAM131B FAT3 FSCN1 KANK4 LRATD1 MAGEH1 MCRS1 NDRG4 NIFK PACSIN1 POP1 PRMT1 PTPRZ1 SDC3
SQLE SRGAP1 TXNRD3 UBA5 UBTD2

Decreased expression (17):
- ARMH1 (armadillo like helical domain containing 1)
- BLTP3A (bridge-like lipid transfer protein family member 3A)
- CBLC (Cbl proto-oncogene C)
- EGR1 (early growth response 1)
- FFAR3 (free fatty acid receptor 3)
- FGL2 (fibrinogen like 2)
- GPR39 (G protein-coupled receptor 39)
- GSTT4 (glutathione S-transferase theta 4)
- IER2 (immediate early response 2)
- KCNT1 (potassium sodium-activated channel subfamily T member 1)
- MIP (major intrinsic protein of lens fiber)
- MRPL10 (mitochondrial ribosomal protein L10)
- MSC (musculin)
- PTEN (phosphatase and tensin homolog)
- RIN2 (Ras and Rab interactor 2)
- SLC43A2 (solute carrier family 43 member 2)
- ZNF444 (zinc finger protein 444)
